BRD-K60839995
Homo sapiens, Harmonizome dataset LINCS L1000 CMAP Chemical Perturbation Consensus Signatures

Set type: small molecule perturbation
Association: gene-small molecule associations by differential expression of gene following small molecule perturbation
Measurement: gene expression by L1000 assay

Increased expression (202):
MAPK9, BICD2, SEC14L1, DYNC1I2, ANKS1A, ADARB2, ATR, TCERG1, CACNG5, EIF3M, SDHB, BRD7, ZNF217, PGS1, PHKB, SCAF8, PURA, GDF10, SUCLG2, MED1, GPR20, TJP1, DCHS2, SDHD, HELZ,
KIF5B, ARFGEF1, GRHL2, MECOM, OR7A10, EMC2, SLC25A24, CLNS1A, DLG1, CAPRIN1, TEAD3, SCAF11, ATP5MC3, OR1E1, WASHC5, ATG3, NPEPPS, SKAP1, SOX17, ANKS1B, PTH2R, CSNK1G1, ROCK1, CHCHD3, GAB2,
ZFHX3, HOXB6, DARS1, MMP26, TUT4, UBR5, SRSF4, NAA15, NOLC1, PPP1CB, HNRNPK, IPO7, GNG12, PDHB, AKAP1, LIMS1, FADD, AZF1, PSMD11, MSI1, WDR82, KLK7, CDC50A, RAP1A, CHD9,
DSG3, SUCLA2, DYNC1LI2, RCBTB1, SNX1, NDUFV2, PDCD5, ACTB, RPL5, RASSF2, SMC3, RALB, KANK2, KTN1, ARMC1, SMCHD1, PSMD5, OTOF, MCM3, HEY2, CDC42BPA, TRIM22, COQ9, SPON1, CASP8,
SLCO1A2, DHX38, CDKN1B, GNAI3, SNX27, KPNB1, KLK6, SP140, STX16, USP10, LPP, FHL2, LIMS3, IFNA6, GGA3, MCM4, GFRA4, KLK8, SET, DOCK1, HADHB, CD96, SLC26A2, PCNX1, MCAM,
MEGF8, AGK, ELK4, DCBLD2, PTCH1, CDH8, SCFD1, MYC, FTSJ1, YES1, PPA1, CEP41, PSMA2, SPG11, EFCAB14, CCT2, PTPN12, COA4, RNF114, LAMC1, ERBB3, DOCK2, UCK2, PHF24, ATP5PB,
LUC7L2, RBMS1, GNAQ, PFN1, OR2H1, MAB21L4, EIF3J, FH, CHRNB3, RPS16, ADCY7, AP3B1, ARHGEF40, NARS2, CBX1, TBL1XR1, PTPN2, ERC1, DDX19A, YEATS2, RPS6KA5, ZIM2, B2M, PGM1, ADSS2,
AHCYL1, PCDH17, SERBP1, HIPK1, NDUFS1, DHX9, KHDRBS2, SYPL1, YWHAQ, ASXL2, OR1D2, MELK, POTEKP, MTX2, BACE1, EFNA5, RASL12, CNIH3, CLIP1, DDX46, MEIS1, WDR77, ADAM19, SOX4, SPIN1,
UBE2D2, ADNP

Decreased expression (151):
PYCR1, RGS2, PRKAA2, CAMP, SOCS2, HBQ1, SNCA, TMED3, CXCL3, SRRD, WDR25, RABGAP1L, ARPC4, CCPG1, PRKCZ, DEFA4, P2RX2, PF4, FBRS, GOLT1B, SETMAR, AHSP, SIDT1, S100P, MTMR12,
TTC38, CDR2, PGM3, IP6K1, TECR, JTB, CEP290, NCAPH2, YARS1, C1orf159, CCL5, SLC25A16, KLHL25, SLC1A5, INTS6, DGKD, PLBD1, NENF, LCN2, ATG4B, SLC9A1, SULT1A1, RAMP3, GMPPA, ZNF408,
UGGT1, PINLYP, SIL1, COXFA4L2, PDGFD, TMEM45A, PCOLCE2, MMP13, MAN1B1, KIF22, RLIG1, LTF, EIF2AK2, COL2A1, NANS, DRG2, AGR2, CD83, TXN2, EPB42, PTOV1, S100A13, FAM53B, FBXO7, PDK3,
MYL1, S100A12, IRX5, SULT1A2, ELN, TSPAN9, PPP2R3C, CRYM, CEACAM8, ELAPOR1, DDI2, ASNS, PDE5A, PPBP, TSPYL2, ERO1B, PAQR3, RPL34, XK, CENPM, PRG2, NBAS, MTG1, BMP2, SNX6,
RPL23AP7, TPD52L2, SBNO1, PLA2G10, KAZALD1, KCNAB1, CRY1, LIN37, CTPS2, GPR32, CCNB1IP1, MAGEB2, RGS16, GPATCH2L, SPAM1, WRAP53, SGF29, SMPD2, LIN7A, BCL2A1, ANKMY2, ERCC1, CCDC186, CSTA, ISG20,
PAPPA2, RHAG, SLC26A4, USP11, NCF1C, BIN3, XKR8, SPRING1, HYOU1, ICAM4, ATP6V0A1, RHBDD3, BTBD7, ABRAXAS2, RASL11B, DRG1, ALAS2, ZNF473, CT55, ALG6, MEF2A, HHIPL2, DNAJC1, CA10, PSPH,
TMEM214
